Organism: Homo sapiens
Source: Enrichr library LINCS L1000 Chem Pert
Set type: genes differentially expressed after treatment with a drug or compound
Resource: https://clue.io/

Up-regulated or higher (5):
CGGBP1, ERAP1, EXT1, HADHB, TMEM97

Down-regulated or lower (7):
EPHX2, BIN1, BLTP1, ADARB1, AKR1C3, DTX2, COL4A3

Gene list: CPC001 VCAP 6H-bw-b 70c-10.0
